Gene set: CPC009 HA1E 6H-BRD-K36038115-10.0
Species: Homo sapiens
Database: Enrichr library LINCS L1000 Chem Pert
Set type: genes differentially expressed after treatment with a drug or compound
Resource: https://clue.io/

Up-regulated or higher (82):
ACO2, ADAMTS13, ADH5, AKAP13, AKAP8L, ALDH9A1, ALDOA, ANK1, ANKRD10, APOC4, APOE, ARAP2, BNC2, CA4, CACFD1, CACNA1G, CASKIN2, CCNL2, CDC45, CDV3, CEP76, CEP97, CHD3, CLASP2, CLEC1B,
CMAS, CNOT4, CTF1, DICER1, DSP, DUSP7, EIF3M, ELK4, ELP4, EPOR, ESR1, ETAA1, FGFR3, FKBP1A, FN1, FOXM1, FRS2, FRZB, FZD2, GAPDH, GLRX, GPER1, GPR22, GTF2E2, HDAC6,
HEMK1, HS2ST1, HSPH1, IFNAR1, IGHM, INSL6, KCNH4, KDELR2, KLK8, LILRB3, LSM14A, MARS1, MTHFD2, MVD, NFIB, NPY, NR0B1, NR0B2, NR3C1, NTRK2, NUS1P3, PCK2, POLD4, PPP1CA, PRPF18,
PTBP2, PTK2B, RECK, TAOK2, TLK1, TP53BP1, XRCC4

Down-regulated or lower (81):
HLA-DRA CENPS APMAP COPS8 DR1 ARTN COPZ1 ZNF862 GJB3 CXCR5 NIPSNAP1 CD7 ACAA2 RGS10 TOP2A TMEM230 CRCT1 INPP4B AHCYL2 ABCC8 IL1R1 NFKBIE ASAP2 CALM1 DTNA
API5 PIN1 LPCAT4 CCDC59 ATP7A ARHGAP25 ACSBG1 ENPP1 P2RY13 TPD52L2 CALCRL RADX PRKCQ ARHGAP1 CLIP1 CDK5RAP3 ALDH7A1 ATP6V0E1 BMP15 HAVCR1 SKP1 MOG ZNF821 DDX19A HSPB1
RNMT AFF1 CSN2 FH ATG9A RBM6 ASIC2 CTNNA1 CDC14B DLGAP1 PTPN1 MTMR7 PPIL2 CSN1S1 HTR5A LPGAT1 C2 LYRM1 ADAM17 C11orf71 GULP1 COPS7B BBIP1 ABCF2 APBB2
CREB3L1 ZNF83 PPIE CEP164 PRCP CCT2
